Cilostazol_MIA PaCa-2
Homo sapiens, Harmonizome dataset Tahoe Therapeutics Tahoe 100M Perturbation Atlas

Cilostazol perturbation in MIA PaCa-2 cell line (Tahoe Therapeutics)

Set type: drug perturbation
Association: gene-drug perturbation associations by differential expression of gene following drug perturbation
Measurement: gene expression by RNA-seq

Increased expression (100):
- MT2A (metallothionein 2A)
- TM4SF1 (transmembrane 4 L six family member 1)
- PTMA (prothymosin alpha)
- HLA-B (major histocompatibility complex, class I, B)
- TMSB4X (thymosin beta 4 X-linked)
- TPT1 (tumor protein, translationally-controlled 1)
- ITGB1 (integrin subunit beta 1)
- EEF1A1 (eukaryotic translation elongation factor 1 alpha 1)
- EZR (ezrin)
- STAT1 (signal transducer and activator of transcription 1)
- PRRC2C (proline rich coiled-coil 2C)
- SYNCRIP (synaptotagmin binding cytoplasmic RNA interacting protein)
- MKI67 (marker of proliferation Ki-67)
- ERRFI1 (ERBB receptor feedback inhibitor 1)
- CAPRIN2 (caprin family member 2)
- MT1X (metallothionein 1X)
- MATR3 (matrin 3)
- NAMPT (nicotinamide phosphoribosyltransferase)
- RPL23 (ribosomal protein L23)
- KLF6 (KLF transcription factor 6)
- HSPA8 (heat shock protein family A (Hsp70) member 8)
- MYH9 (myosin heavy chain 9)
- EIF4H (eukaryotic translation initiation factor 4H)
- SLC20A1 (solute carrier family 20 member 1)
- ACTG1 (actin gamma 1)
- ANKRD11 (ankyrin repeat domain 11)
- SPRY4 (sprouty RTK signaling antagonist 4)
- IFIH1 (interferon induced with helicase C domain 1)
- PRRC2B (proline rich coiled-coil 2B)
- TMEM41B (transmembrane protein 41B)
- ARRDC3 (arrestin domain containing 3)
- RPL26 (ribosomal protein L26)
- EIF3A (eukaryotic translation initiation factor 3 subunit A)
- WARS1 (tryptophanyl-tRNA synthetase 1)
- HNRNPH1 (heterogeneous nuclear ribonucleoprotein H1)
- RPL35A (ribosomal protein L35a)
- HPCAL1 (hippocalcin like 1)
- SMURF1 (SMAD specific E3 ubiquitin protein ligase 1)
- TRA2B (transformer 2 beta homolog)
- DDX5 (DEAD-box helicase 5)
- CKAP5 (cytoskeleton associated protein 5)
- NUCKS1 (nuclear casein kinase and cyclin dependent kinase substrate 1)
- RTN4 (reticulon 4)
- RBM25 (RNA binding motif protein 25)
- RPS21 (ribosomal protein S21)
- FUS (FUS DNA/RNA binding protein)
- RPS18 (ribosomal protein S18)
- HOOK2 (hook microtubule tethering protein 2)
- RPS3 (ribosomal protein S3)
- CALM2 (calmodulin 2)
- RRM2 (ribonucleotide reductase regulatory subunit M2)
- ADAM17 (ADAM metallopeptidase domain 17)
- SQSTM1 (sequestosome 1)
- PPP2R2A (protein phosphatase 2 regulatory subunit Balpha)
- SRGN (serglycin)
- YWHAG (tyrosine 3-monooxygenase/tryptophan 5-monooxygenase activation protein gamma)
- RPL38 (ribosomal protein L38)
- TMSB10 (thymosin beta 10)
- YBX3 (Y-box binding protein 3)
- SPAG9 (sperm associated antigen 9)
- ILF3 (interleukin enhancer binding factor 3)
- POLR2A (RNA polymerase II subunit A)
- GPAT3 (glycerol-3-phosphate acyltransferase 3)
- BCAR3 (BCAR3 adaptor protein, NSP family member)
- PLAUR (plasminogen activator, urokinase receptor)
- OGA (O-GlcNAcase)
- PRRC2A (proline rich coiled-coil 2A)
- SINHCAF (SIN3-HDAC complex associated factor)
- TUBB4B (tubulin beta 4B class IVb)
- KDM3A (lysine demethylase 3A)
- HNRNPU (heterogeneous nuclear ribonucleoprotein U)
- RBM39 (RNA binding motif protein 39)
- RSRC2 (arginine and serine rich coiled-coil 2)
- NPM1 (nucleophosmin 1)
- UBR4 (ubiquitin protein ligase E3 component n-recognin 4)
- RPLP2 (ribosomal protein lateral stalk subunit P2)
- UBAP2L (ubiquitin associated protein 2 like)
- DNTTIP1 (deoxynucleotidyltransferase terminal interacting protein 1)
- IFIT3 (interferon induced protein with tetratricopeptide repeats 3)
- VEGFA (vascular endothelial growth factor A)
- TNFRSF10D (TNF receptor superfamily member 10d)
- EIF3B (eukaryotic translation initiation factor 3 subunit B)
- ECT2 (epithelial cell transforming 2)
- HIF1A (hypoxia inducible factor 1 subunit alpha)
- PABPN1 (poly(A) binding protein nuclear 1)
- WDR43 (WD repeat domain 43)
- RACK1 (receptor for activated C kinase 1)
- BHLHE40 (basic helix-loop-helix family member e40)
- NECTIN2 (nectin cell adhesion molecule 2)
- MIS18BP1 (MIS18 binding protein 1)
- PTP4A2 (protein tyrosine phosphatase 4A2)
- SEMA4B (semaphorin 4B)
- PLEC (plectin)
- B4GALT5 (beta-1,4-galactosyltransferase 5)
- RPL36A (ribosomal protein L36a)
- MYL12B (myosin light chain 12B)
- RPL36 (ribosomal protein L36)
- SMC4 (structural maintenance of chromosomes 4)
- USP9X (ubiquitin specific peptidase 9 X-linked)
- CAVIN1 (caveolae associated protein 1)

Decreased expression (100):
GAPDH, SEMA3A, GBE1, PSD3, VIM, DST, DLG1, TP63, NFAT5, SRGAP1, IMMP2L, ZDHHC14, EHBP1, SEMA3C, POTEF, CANX, CADM2, DPYD, PHLDA1, HSP90B1, EPHA4, HDAC9, CFAP299, EFNA5, TSC22D1,
SMURF2, CSMD3, MYOF, P4HB, TTC3, CD44, RUNX1, EXOC4, TNS3, TANC2, SLC38A2, SCD, EGFR, KDM4C, MBNL2, ENO2, GPRC5A, DNER, HSP90AB1, PIAS2, FMNL2, ZCCHC7, P4HA1, KTN1, COL5A2,
HERC4, IL1RAPL1, TXNIP, LYST, NPAS2, HSPA5, DOCK11, LPP, PLK2, GNPDA1, EGR1, ASH1L, NBEAL1, MBD5, AKAP9, TMEM123, BPTF, HMGA1, PDIA3, JMJD1C, SLC39A10, RAP2B, SUPT3H, PLIN2, IARS1,
SDCCAG8, ZNF638, TRIO, STXBP5, AGAP1, INTS6, TAOK1, LMAN1, TAPBP, DENND1A, FNIP1, SMG1, RERE, ZKSCAN1, PRG2, FNDC3B, IBTK, WDR27, LRPPRC, ZFP36L1, GLG1, KDM2A, CUX1, LOC112694756, PKM
